Set: CPC016 A549 24H-nemonapride-10.0
Species: Homo sapiens
Database: Enrichr library LINCS L1000 Chem Pert
Set type: genes differentially expressed after treatment with a drug or compound
Resource: https://clue.io/

Up-regulated or higher (37):
MBNL2, ZNF407, HCG4B, GCLC, IL13RA1, H2AZ2, DOK4, BTF3P11, CMPK1, CLTA, KIR3DL1, FAM163A, JUN, HNRNPA3, ASS1, CCDC85B, CAB39, ALDH6A1, CIZ1, CNOT4, GNL3L, DOCK6, VAT1, UBE3C, CCNB1,
SLC27A3, ANGEL2, NET1, ATAD2, ATP6V0E1, AGER, FHL2, SKP1, CASP6, LAMP2, DTL, ZNF821

Down-regulated or lower (55):
KRIT1, ALPL, KLK13, LRP10, AHSA1, ATP6V1D, ADCY2, GAS2, ARHGAP28, NRXN2, IDUA, CDC14B, TANK, PPIC, DNASE1L1, PTPN13, PPID, ASXL2, CDK5R1, DNAI2, AGL, ADAMTS7, SLC25A5, ZFAND5, NPHP4,
NRIP3, NPRL3, PPAN, CYLC1, CAD, POU3F2, ESR1, BBIP1, IQCH, TMEM230, EPHA3, LINC00472, ETF1, BTNL2, ARHGAP25, KCNQ1, EBAG9, HLA-DRA, CEP135, GRB7, ATRX, PPIB, NDUFS3, COCH, APMAP,
TBC1D16, OGT, AHCYL2, KLRC3, ALDH7A1
